# Ribociclib_NCI-H2122

Organism: Homo sapiens
Source: Harmonizome dataset Tahoe Therapeutics Tahoe 100M Perturbation Atlas
Set type: drug perturbation
Association: gene-drug perturbation associations by differential expression of gene following drug perturbation
Measurement: gene expression by RNA-seq

Ribociclib perturbation in NCI-H2122 cell line (Tahoe Therapeutics)

Increased expression (100):
- NALF1 (NALCN channel auxiliary factor 1)
- PDE10A (phosphodiesterase 10A)
- TXNRD1 (thioredoxin reductase 1)
- ELL2 (elongation factor for RNA polymerase II 2)
- EGFR (epidermal growth factor receptor)
- LCOR (ligand dependent nuclear receptor corepressor)
- ARHGEF12 (Rho guanine nucleotide exchange factor 12)
- AKAP12 (A-kinase anchoring protein 12)
- BIRC6 (baculoviral IAP repeat containing 6)
- ANKRD11 (ankyrin repeat domain 11)
- ZNF292 (zinc finger protein 292)
- MON2 (MON2 regulator of endosome-to-Golgi trafficking)
- RBM39 (RNA binding motif protein 39)
- PRKCA (protein kinase C alpha)
- RTN4 (reticulon 4)
- NCKAP5 (NCK associated protein 5)
- TBC1D22A (TBC1 domain family member 22A)
- DLG1 (discs large MAGUK scaffold protein 1)
- PCCA (propionyl-CoA carboxylase subunit alpha)
- EIF4G3 (eukaryotic translation initiation factor 4 gamma 3)
- GARS1 (glycyl-tRNA synthetase 1)
- RPS24 (ribosomal protein S24)
- FN1 (fibronectin 1)
- AGAP1 (ArfGAP with GTPase domain, ankyrin repeat and PH domain 1)
- TRA2A (transformer 2 alpha homolog)
- CAMTA1 (calmodulin binding transcription activator 1)
- AK1 (adenylate kinase 1)
- PMEPA1 (prostate transmembrane protein, androgen induced 1)
- VCL (vinculin)
- CHD8 (chromodomain helicase DNA binding protein 8)
- HNRNPA2B1 (heterogeneous nuclear ribonucleoprotein A2/B1)
- MED13 (mediator complex subunit 13)
- SERPINE1 (serpin family E member 1)
- ZFAND3 (zinc finger AN1-type containing 3)
- HDLBP (high density lipoprotein binding protein)
- HNRNPC (heterogeneous nuclear ribonucleoprotein C)
- RAB3GAP1 (RAB3 GTPase activating protein catalytic subunit 1)
- FOXJ3 (forkhead box J3)
- NFAT5 (nuclear factor of activated T cells 5)
- CD44 (CD44 molecule (IN blood group))
- PKP4 (plakophilin 4)
- BTBD9 (BTB domain containing 9)
- ASXL1 (ASXL transcriptional regulator 1)
- SGIP1 (SH3GL interacting endocytic adaptor 1)
- RIMS2 (regulating synaptic membrane exocytosis 2)
- ZMYM2 (zinc finger MYM-type containing 2)
- NAV1 (neuron navigator 1)
- TPT1 (tumor protein, translationally-controlled 1)
- MKI67 (marker of proliferation Ki-67)
- RPLP2 (ribosomal protein lateral stalk subunit P2)
- SMYD3 (SET and MYND domain containing 3)
- APP (amyloid beta precursor protein)
- AP3B1 (adaptor related protein complex 3 subunit beta 1)
- CANX (calnexin)
- HSP90B1 (heat shock protein 90 beta family member 1)
- ATP13A3 (ATPase 13A3)
- MSI2 (musashi RNA binding protein 2)
- YWHAE (tyrosine 3-monooxygenase/tryptophan 5-monooxygenase activation protein epsilon)
- ITGB1 (integrin subunit beta 1)
- LAMA4 (laminin subunit alpha 4)
- PLEKHA5 (pleckstrin homology domain containing A5)
- SND1 (staphylococcal nuclease and tudor domain containing 1)
- PATJ (PATJ crumbs cell polarity complex component)
- DHX36 (DEAH-box helicase 36)
- PICALM (phosphatidylinositol binding clathrin assembly protein)
- EIF1 (eukaryotic translation initiation factor 1)
- PTK2 (protein tyrosine kinase 2)
- BBX (BBX high mobility group box domain containing)
- MARCHF6 (membrane associated ring-CH-type finger 6)
- ANKRD12 (ankyrin repeat domain 12)
- CALM1 (calmodulin 1)
- AP2B1 (adaptor related protein complex 2 subunit beta 1)
- CALM2 (calmodulin 2)
- NBAS (NBAS subunit of NRZ tethering complex)
- SRGAP1 (SLIT-ROBO Rho GTPase activating protein 1)
- H1-0 (H1.0 linker histone)
- HOOK2 (hook microtubule tethering protein 2)
- SLC25A36 (solute carrier family 25 member 36)
- ARHGAP32 (Rho GTPase activating protein 32)
- DCBLD2 (discoidin, CUB and LCCL domain containing 2)
- UACA (uveal autoantigen with coiled-coil domains and ankyrin repeats)
- RBFOX2 (RNA binding fox-1 homolog 2)
- NT5C2 (5'-nucleotidase, cytosolic II)
- PUM2 (pumilio RNA binding family member 2)
- LUC7L3 (LUC7 like 3 pre-mRNA splicing factor)
- DENND4C (DENN domain containing 4C)
- MBNL2 (muscleblind like splicing regulator 2)
- AKT3 (AKT serine/threonine kinase 3)
- RASA2 (RAS p21 protein activator 2)
- BRWD1 (bromodomain and WD repeat domain containing 1)
- HPCAL1 (hippocalcin like 1)
- ARF1 (ARF GTPase 1)
- BPTF (bromodomain PHD finger transcription factor)
- PITPNC1 (phosphatidylinositol transfer protein cytoplasmic 1)
- DOCK5 (dedicator of cytokinesis 5)
- RAB1A (RAB1A, member RAS oncogene family)
- ASAP1 (ArfGAP with SH3 domain, ankyrin repeat and PH domain 1)
- CDC73 (cell division cycle 73)
- UGCG (UDP-glucose ceramide glucosyltransferase)
- TUT4 (terminal uridylyl transferase 4)

Decreased expression (100):
PTMA ELF3 KRT17 B2M NDRG1 UBC PABPC1 GRB10 VIM BHLHE40 TMSB10 PDE4D ARPC2 RNF24 MYO1E LOC112694756 ZFP36L1 UBA6 ZC3HAV1 CALR LOC102724023 MDM2 MYO1D IGFBP3 ADAM17
TAX1BP1 AHNAK SETD5 LAMB3 CD109 ETS2 LMO7 ERC2 NEDD4L RCOR1 YAP1 LAMC2 DDIT4 HBP1 FYN GPRC5A RPS15 MMAB POTEF SMURF1 SPTBN1 IER3 ITGA2 PAG1 CEMIP
HNRNPU MARCHF7 CLASP1 AP1G1 TMOD3 YEATS2 SLK SLC2A1 FOXO3 GDF15 PLEKHA1 ATP11B PHIP RPS3 ADM ANXA4 SERPINE2 PPP2R2A PPP1R15A BACE2 EPS8 CD46 AHCYL1 USP53 MKLN1
PTPRM CCNI ABLIM1 CA12 MAL2 RNF145 RAB11FIP1 RSRC2 RAB8B ROCK1 STX18 S100A10 NFKBIA EIF2S3 EIF4A3 LGR4 RB1CC1 ENO1 RPL21 FMN1 FUS RHOA SRRM2 MCTP1 CERS6
